Gene list: CGAS
Species: Homo sapiens
Database: Harmonizome dataset LINCS L1000 CMAP CRISPR Knockout Consensus Signatures
Link: https://ncbi.nlm.nih.gov/gene/115004
Set type: gene perturbation
Association: gene-gene associations by differential expression of gene A following perturbation of gene B
Measurement: gene expression by L1000 assay

Increased expression (249):
MAP7, TCTA, SLC27A2, HTATIP2, CXCL13, RND3, PERP, MRPS30, HSPB8, TMEM176B, CEACAM6, IRS2, KLK6, TACSTD2, ALOX5AP, NNMT, SLC39A8, S100P, TPD52, S100A12, AMACR, H2BC5, GJA1, TNFAIP6, CPA3,
TGFB3, CDC20, RHOB, NEAT1, DNAJC12, TMEM158, MYB, TDO2, RNASE1, TPD52L1, APOD, AZGP1, HSPA2, KRT18, PPP4R3A, PHACTR2, PTP4A1, ARG1, GPNMB, ESRP1, ENPP4, TTN, PLIN2, SLC19A2, CRYAB,
MID1, NOTCH2NLA, NAV3, DNAJA3, SELENOP, YBX3, COBL, EPCAM, MBD1, CPB1, RNFT1, C1QA, S100A4, SCGB1D2, DAAM1, TSPAN13, ZDHHC11, MAF, SLC39A6, RHOBTB3, GAB2, CLU, CST7, FZD5, PTER,
JMJD6, SLCO4A1, EXPH5, NPIPB3, NFATC3, NPEPL1, TSC22D2, YWHAH, TFF3, BTG1, ETS2, GZMA, EFHD1, DAB2, CKS2, MTCL1, C1QB, CITED2, RRAGA, INHBA, GUSBP3, MB, CHORDC1, DKFZP586I1420, TTC17,
LXN, COPS7A, AGT, TARP, GPR18, FEM1C, MLPH, HMGB3, TARS1, GUCY1A1, SPON2, NMD3, ANXA3, RALGPS2, RAPGEF5, WSB1, MBL2, CD36, KLF6, COG7, HSPA4L, ATP8B4, SLC26A2, PDZK1, EZR,
ACTA1, CTBP2, PIP, KBTBD11, TOX3, CHIC2, PIEZO2, WT1, PCSK6, SERPINB2, REXO2, ECM1, AGTR1, SPARCL1, FABP5, GRIA2, P2RX5, IGF1, CGA, CRISPLD2, SOX4, TPSAB1, NEBL, HBB, DUSP1,
MAGEA3, QDPR, AADAC, ACO2, ITGAM, QPCT, OGT, NAB1, HSD17B6, MAGEB2, VRK2, ENO3, PLA1A, RNF146, BASP1, CCN3, LYRM2, SKAP2, THBD, KLF4, CAPN3, LIPC, GPR37, TAX1BP3, EHF,
PPP2CB, CCNA2, SGPP1, SHTN1, CBX1, S100A14, SH3YL1, RHOH, HMBOX1, DAAM2, MYOF, CXCL14, BAG2, MS4A4A, ATP6V1C1, PLA2G4C, TUG1, TNNT1, VCAM1, MYBPC1, JMJD1C, F13A1, BCL2A1, SLC16A1, TMPRSS2,
RCAN1, ADAM10, TSC22D1, GPM6B, MICAL2, RARRES2, YIPF6, PEX7, ENPP2, SOD2, FAM107A, HSPA6, FGF13, NOTCH2, ARAP2, RAB9A, PHLDA2, FXYD3, ACOT13, HMOX1, SLC16A6, GLUL, NAMPT, GADD45A, STK26,
SRSF1, ENPEP, TMEM176A, SLC5A6, APOLD1, DUSP5, BANK1, MAN2A1, MMP8, SCGB2A2, TMEM185B, CHPT1, ST13, DYSF, POLR3G, CKM, SLC38A1, DUSP10, FBXW12, PPM1H, SHC1, MED21, KRT23, EAF2

Decreased expression (250):
WDR7, SSBP2, GNAS, CFI, DUOX2, SRC, DPYD, SV2A, CDH3, PLCB1, OLFM4, MDK, ELK3, SPARC, PRKCA, UCHL1, IFIT1, FEZ1, DHRS3, PNMA8A, CDH2, REG1A, GSTM3, GCHFR, NT5E,
IKBKE, IFI44, ZFPM2, ARMCX2, PEG3, ABCC3, UBE2E3, CX3CL1, CYP1B1, MECOM, THYN1, AKR1B10, IDH2, SLC4A4, CEBPA, PCP4, MEIS2, TMT1A, ROBO1, TFPI2, MYBL2, DMD, MOXD1, BST2, WNT5A,
MX1, MUC4, CRYBG1, PRPF4, KCTD12, TCEAL2, VTCN1, MDFIC, HERC6, LCN2, LCP1, PITX1, CNN1, KRT15, KRT13, GMDS, CCNI, PCSK1N, FCGBP, TWF2, DIRAS3, ADGRL2, RTN1, TNFAIP8, SEMA3C,
LGALS13, FXYD5, ACTG2, STMN2, CRLF1, IFRD2, PLK1, AMDHD2, PDCD4, FHL1, INAVA, MUC5AC, PEG10, EFEMP1, MT1HL1, GYPC, DZIP1, MX2, MLF1, CDKN1B, MT1F, CYP4B1, SLC2A4RG, IRAK3, ZC2HC1A,
LRRN3, MT1H, ACOX2, PDE8B, GOLGA8A, FZD6, PTGS2, ARMCX1, CD200, DKK3, LRRC49, NELL2, FOXG1, TRAF4, FADS1, FLRT3, MYH11, NPTX2, NSG1, EFNB3, PLAT, MPZL2, FLOT2, PLPPR4, H1-10,
PLAAT4, EYA2, MANSC1, GALNT6, A2M, MACROH2A1, CD302, TESC, OAZ1, PRKAR2B, ATP6V0E2, KCNJ16, NDN, ANPEP, HGF, SLC17A9, MT1G, ZNF512B, IFI44L, TMEM255A, LPAR6, TMEM243, IQGAP2, GNAI1, NUDT11,
PTDSS1, HMGA1, ANP32B, WNT5B, DDR2, NQO1, TP53TG1, MBD2, NCAM1, LYZ, AURKB, SRGN, FECH, FPGS, PKIA, MT2A, FZD2, TSPYL5, TFPI, MGP, XIC, TMC5, CIAO3, ISG15, DACH1,
RAMP1, GAP43, CLINT1, NMU, IFI16, ATP1A1, POLD1, HS3ST3A1, MAOA, TENM1, EPRS1, SNX7, SYNGR3, CTSE, MPPED2, ETV5, IFITM3, PLLP, TM4SF4, IDH1, NRGN, EIF5A, INA, DBN1, TMED3,
TXNL1, TMEM35A, TFRC, TPM2, EDN3, RAD54B, PPP2R3A, LAMB3, NHS, CP, ATP5F1A, SCN3A, GNAI2, LY6E, CTDSPL, DOK5, UCP2, GUK1, F2R, ALDH2, SUSD4, SEPTIN6, MMP7, SHCBP1, CLTB,
BBLN, C7, CHIT1, NBEA, SGCE, SH3TC1, PENK, ELF3, NINJ1, SLC6A14, ERGIC3, CHFR, BPIFA1, RPS6KA2, ID3, ALDOA, UBE2L6, SMARCA1, CBS, VAMP5, KLHDC2, EPS8, LYPD1, MAL, IFT52
